Organism: Homo sapiens
Source: Enrichr library Proteomics Drug Atlas 2023
Set type: proteins whose abundance changes after treatment with a compound
Resource: https://www.nature.com/articles/s41587-022-01539-0

Up-regulated or higher (146):
- ABCB1 (ATP binding cassette subfamily B member 1)
- ABCC2 (ATP binding cassette subfamily C member 2)
- ABHD13 (abhydrolase domain containing 13)
- ACTN3 (actinin alpha 3)
- ADGRV1 (adhesion G protein-coupled receptor V1)
- ADIPOR1 (adiponectin receptor 1)
- AHR (aryl hydrocarbon receptor)
- AKR1C3 (aldo-keto reductase family 1 member C3)
- ANKRD2 (ankyrin repeat domain 2)
- APBB1 (amyloid beta precursor protein binding family B member 1)
- APOE (apolipoprotein E)
- AREG (amphiregulin)
- ASF1B (anti-silencing function 1B histone chaperone)
- BAIAP3 (BAI1 associated protein 3)
- BDP1 (BDP1 general transcription factor IIIB subunit)
- BORA (BORA aurora kinase A activator)
- CABLES1 (Cdk5 and Abl enzyme substrate 1)
- CALU (calumenin)
- CAPN6 (calpain 6)
- CASP9 (caspase 9)
- CCAR2 (cell cycle and apoptosis regulator 2)
- CCNA1 (cyclin A1)
- CCNDBP1 (cyclin D1 binding protein 1)
- CD55 (CD55 molecule (Cromer blood group))
- CD81 (CD81 molecule)
- CDC37 (cell division cycle 37, HSP90 cochaperone)
- CEP89 (centrosomal protein 89)
- CES2 (carboxylesterase 2)
- CHMP1B (charged multivesicular body protein 1B)
- CHRD (chordin)
- CLK1 (CDC like kinase 1)
- CLK4 (CDC like kinase 4)
- COA5 (cytochrome c oxidase assembly factor 5)
- COQ2 (coenzyme Q2, polyprenyltransferase)
- COQ9 (coenzyme Q9)
- CREBZF (CREB/ATF bZIP transcription factor)
- CRIP1 (cysteine rich protein 1)
- CXCL16 (C-X-C motif chemokine ligand 16)
- CYP4V2 (cytochrome P450 family 4 subfamily V member 2)
- EIF5A2 (eukaryotic translation initiation factor 5A2)
- ETNK2 (ethanolamine kinase 2)
- FAM171A2 (family with sequence similarity 171 member A2)
- FBXL14 (F-box and leucine rich repeat protein 14)
- FGFBP1 (fibroblast growth factor binding protein 1)
- FOXRED2 (FAD dependent oxidoreductase domain containing 2)
- GDF15 (growth differentiation factor 15)
- GPCPD1 (glycerophosphocholine phosphodiesterase 1)
- GRB14 (growth factor receptor bound protein 14)
- GTF3C6 (general transcription factor IIIC subunit 6)
- GUK1 (guanylate kinase 1)
- HEXIM2 (HEXIM P-TEFb complex subunit 2)
- HNRNPK (heterogeneous nuclear ribonucleoprotein K)
- HOMEZ (homeobox and leucine zipper encoding)
- HOXA7 (homeobox A7)
- HSH2D (hematopoietic SH2 domain containing)
- HSPG2 (heparan sulfate proteoglycan 2)
- HYKK (hydroxylysine kinase)
- ING2 (inhibitor of growth family member 2)
- INPP5E (inositol polyphosphate-5-phosphatase E)
- ISG15 (ISG15 ubiquitin like modifier)
- KDELR2 (KDEL endoplasmic reticulum protein retention receptor 2)
- KLHL9 (kelch like family member 9)
- LINS1 (lines homolog 1)
- LMCD1 (LIM and cysteine rich domains 1)
- LOXL2 (lysyl oxidase like 2)
- LRP6 (LDL receptor related protein 6)
- LYSMD3 (LysM domain containing 3)
- LYST (lysosomal trafficking regulator)
- MATR3 (matrin 3)
- METRN (meteorin, glial cell differentiation regulator)
- METTL6 (methyltransferase 6, tRNA N3-cytidine)
- MGMT (O-6-methylguanine-DNA methyltransferase)
- MICOS10 (mitochondrial contact site and cristae organizing system subunit 10)
- MIF4GD (MIF4G domain containing)
- MLLT3 (MLLT3 super elongation complex subunit)
- MRPL20 (mitochondrial ribosomal protein L20)
- MTRF1L (mitochondrial translation release factor 1 like)
- MYO15A (myosin XVA)
- NAA38 (N-alpha-acetyltransferase 38, NatC auxiliary subunit)
- NEBL (nebulette)
- NECTIN2 (nectin cell adhesion molecule 2)
- NECTIN3 (nectin cell adhesion molecule 3)
- NEU1 (neuraminidase 1)
- NHS (NHS actin remodeling regulator)
- NMRAL1 (NmrA like redox sensor 1)
- NMU (neuromedin U)
- NOLC1 (nucleolar and coiled-body phosphoprotein 1)
- NR3C1 (nuclear receptor subfamily 3 group C member 1)
- NR4A1 (nuclear receptor subfamily 4 group A member 1)
- OSBPL7 (oxysterol binding protein like 7)
- OTC (ornithine transcarbamylase)
- PDE7A (phosphodiesterase 7A)
- PDLIM3 (PDZ and LIM domain 3)
- PEX16 (peroxisomal biogenesis factor 16)
- PEX7 (peroxisomal biogenesis factor 7)
- PLPP3 (phospholipid phosphatase 3)
- POC1A (POC1 centriolar protein A)
- POLR2I (RNA polymerase II subunit I)
- PPARG (peroxisome proliferator activated receptor gamma)
- PPIE (peptidylprolyl isomerase E)
- PXMP2 (peroxisomal membrane protein 2)
- RAB40C (RAB40C, member RAS oncogene family)
- RABIF (RAB interacting factor)
- RAP1B (RAP1B, member of RAS oncogene family)
- RBM47 (RNA binding motif protein 47)
- RBX1 (ring-box 1)
- REV3L (REV3 like, DNA directed polymerase zeta catalytic subunit)
- RNF13 (ring finger protein 13)
- RREB1 (ras responsive element binding protein 1)
- RWDD2B (RWD domain containing 2B)
- SATB1 (SATB homeobox 1)
- SAXO6 (stabilizer of axonemal microtubules 6)
- SCRN3 (secernin 3)
- SELENOK (selenoprotein K)
- SEMA3B (semaphorin 3B)
- SERF2 (small EDRK-rich factor 2)
- SLC16A6 (solute carrier family 16 member 6)
- SLC25A17 (solute carrier family 25 member 17)
- SLC30A1 (solute carrier family 30 member 1)
- SLC44A2 (solute carrier family 44 member 2 (CTL2 blood group))
- SLC45A4 (solute carrier family 45 member 4)
- SLF1 (SMC5/6 complex localization factor 1)
- SMPD1 (sphingomyelin phosphodiesterase 1)
- SPATA2L (spermatogenesis associated 2 like)
- TAF1B (TATA-box binding protein associated factor, RNA polymerase I subunit B)
- TCTN3 (tectonic family member 3)
- TIGD5 (tigger transposable element derived 5)
- TIPE1 (TNF alpha induced protein 8 like 1)
- TMOD2 (tropomodulin 2)
- TRIB3 (tribbles pseudokinase 3)
- TRIM35 (tripartite motif containing 35)
- TRO (trophinin)
- TSPYL2 (TSPY like 2)
- TUBAL3 (tubulin alpha like 3)
- TWSG1 (twisted gastrulation BMP signaling modulator 1)
- UBE2J2 (ubiquitin conjugating enzyme E2 J2)
- UNC13C (unc-13 homolog C)
- ZC3HAV1 (zinc finger CCCH-type containing, antiviral 1)
- ZMAT5 (zinc finger matrin-type 5)
- ZNF175 (zinc finger protein 175)
- ZNF33A (zinc finger protein 33A)
- ZNF430 (zinc finger protein 430)
- ZNF440 (zinc finger protein 440)
- ZNF672 (zinc finger protein 672)
- ZNF692 (zinc finger protein 692)
- ZSCAN29 (zinc finger and SCAN domain containing 29)

Down-regulated or lower (149):
SP140, ARSB, SLC17A5, ABHD3, WNT16, GEMIN2, HMGB1, ATP6V1F, MED8, INO80B, CRY1, FITM2, IRF5, IGFBP6, MRPL49, ICAM5, NDST2, ERRFI1, YBX3, DCLK2, FKBP1A, ENTPD2, TMEM222, GLIPR2, POLR3K,
FSIP2, GXYLT1, GAS6, CACNA1E, S100A16, CALB2, F2RL1, SEMA7A, SPRED2, TIAM1, SCAMP1, TINAGL1, GALNT13, HOXB4, KSR2, DNAJC5, VCAN, MGLL, TNFRSF12A, ZNF385A, SLC38A12, SC5D, DOCK11, MRPL50, SLC44A1,
AKAP12, SLC1A3, BAD, TRIB1, SH3BGRL2, PKHD1, ETV5, NDE1, LATS2, ANTXR2, JPT1, PRIMPOL, TACSTD2, SMURF1, SLC38A2, MARK2, FAM110C, RNF25, SLC67A1, SLC66A2, PROSER3, ST6GAL1, TMEM237, TRAF3IP2, CERS4,
DCLRE1B, N4BP2L2, RBMS1, INAVA, DCHS1, HIPK1, CUTA, ACTR3B, ATF7, ENO1, COX16, TGFB1I1, CFAP57, FBLIM1, STARD3NL, CORO2B, SLC4A3, FDFT1, MED30, DMD, FEM1C, IL10RB, ADGRA3, ZNF12, LTBP3,
CDC25B, NDUFB4, CASTOR2, CCDC150, ADGRF1, KLHL23, CCDC85B, REEP5, CPEB3, HMGCR, UBE2E2, HMGN4, DNMBP, GEMIN8, SERPINE1, CDK10, BCL2L1, TIMP2, COL13A1, SMURF2, BNIP2, SMIM12, VSIR, ZRANB1, PXN,
ABCC9, ANKRD26, GLI2, ALG3, ARPP19, PRKX, BCAR3, SEC61A1, PSME1, RAD9A, APOBEC3B, HMGA1, SPCS1, AMOTL1, RNF130, HID1, DR1, CCDC102A, H1-0, E2F8, ZNF394, CTHRC1, MT1X, NRP1

Gene list: STL304557
